# Asthma, allergic C0155877 mouse GSE3184 sample 436

Organism: Mus musculus
Source: Enrichr library Disease Perturbations from GEO
Set type: genes differentially expressed in disease samples or models against controls
Resource: http://www.ncbi.nlm.nih.gov/geo/

Up-regulated or higher (296):
Myd88, Dap, Chia1, S100a9, Rps4x, Msrb1, Reg3g, Acta2, Krt13, C1ra, Sprr2a1, Fcer1g, Muc5b, Litaf, Gm16374, Arpc1b, Igtp, Ctss, Rpl8, Vim, Ppid, Ctsb, Plek, Cd209e, Gbp2,
Slc26a4, Cxcl1, Tnip1, Tmem176b, Ccl7, Cxcl9, Iqgap1, Rnf149, Zfp36, Bcl2a1d, Rps8, Rps26, Gbp2b, Npc2, Lilrb4a, Ctsc, Ifitm1, Cd83, Psap, Serpina3n, Socs3, Pabpc1, Manf, Tgfbi, C1qa,
S100a6, Cxcl2, Ear12, Rpl35, 1200015M12Rik, Pigr, Rps24, Btg1, Retnla, Nme2, Tagln, Mrc1, Itgax, Csf2rb2, Fcgbp, Ppp1ca, Plac8, Slpi, Lcp1, Arhgdib, Rps15a, Ms4a6d, Ccn1, Ctps1, Gyg1,
Rps27a, Anp32b, Rps11, Ccl2, Il4i1b, AW112010, Rpl11, Ctsk, Col6a2, Adam9, Arg1, Cp, Actr3, Rpl18, Aldh1a7, Pcbp1, Col3a1, Tnfsf13b, Cyrib, Fabp5, Timp1, Cxcl5, Rplp1, Susd6, Gm13889,
Xbp1, Clta, Tgtp1, Gsto1, Cd79b, Tnfaip2, Gadd45g, Lgals3bp, Ctsa, Cish, Cd44, Ccl17, Psme1, Lgmn, Tyrobp, H2-Eb1, Capzb, Calm1, LOC630855, Cap1, Ly86, Tff2, Alox5ap, Ctsz, St3gal4,
Serpina3g, GM3601, LOC100503721, S100a8, Pfn1, Fcgr2b, Cfl1, Cyba, S100a4, Gm10268, Gapdh, Rbm3, Psmb10, Rps12, Rpl27a, Capg, Steap4, Il33, Cd68, Junb, Tmem176a, Cystm1, Ch25h, Pcna, Nppa,
Tgm2, Cxcl10, Iigp1, Il1b, Ccl6, C1qc, Gm6402, Ptprc, Thbs1, Ifitm3, Rnf19b, Sod2, Bpifa1, Wfdc21, Chi3l1, Nrros, Rpsa, Sftpd, Saa3, Ccl8, Plxnb2, Fdx1, B2m, Rpn1, Gm8225,
Rpl36, Tnnc2, Ptpn1, Sftpa1, Flna, Cldn5, Cd52, 3930401B19Rik, Itgb2, H2-Aa, Ifi30, Ada, Psmb8, Tuba1b, Sprr2a2, Prr13, Ran, Chil3, Crip1, Rpl14, Bpifb1, Igkv8-30, Srgn, Rpl36al, Rpl36a, Igkv6-23,
C3, Ccl9, Eef1b2, Tkt, Irf1, Chil4, Psme2, Eif4a1, Atp5mc3, Tnfrsf9, Ca2, Cd53, Ifi47, Syngr2, Loxl1, Lrg1, Eif5a, Ncf4, Gm5526, Plekho2, P4hb, Rpl13, Rps16-ps2, Ccl11, Hck,
Ca4, Clca1, Ighm, Icam1, Clec7a, Tapbp, Rps18-ps6, Ccl24, Ankrd1, Pglyrp1, Ahcyl2, Rpl12, Dab2, Vcam1, Lgals1, Bhlhe40, Atp5pb, Hspa5, Ier3, Fcgr3, Ftl1, Irgm2, H2-Ab1, Scgb3a1, Picalm,
Eef1g, Gpx1, Lcn2, Vwf, Crct1, Rnase2a, Cltc, Cd14, Mt1, Mpeg1, Rps10, Chchd2, Efhd2, Rpl23, Slfn2, C2, Gm12508, Rac2, Krt4, H2-T23, Mt2, Stat1, Rpl34, H2az1, Rpl17-ps9,
Gja1, Timm23, Clint1, Cd209a, Emp3, Coro1a, Serpina3c, Il4ra, E430024C06RIK, Lgals3, Nfkbia, Clic4, Tma7, Col6a1, Gm10269, Cd74, Itln1, Il6st, H2ac23, Rpl22

Down-regulated or lower (304):
Lce1h, Irs1, Prkci, Bcam, Actn4, Sprr1a, Krt8, Herpud1, Bgn, Napsa, Nfe2l2, Dcn, Tmt1a, Tprg1l, Plekhb1, Tm4sf1, Emp2, Rps6-ps4, Ucp2, Adgre5, Scube2, Scnn1a, Crip2, Klf2, Kctd10,
Cd81, Baiap2l1, Sftpb, Nherf2, Hba-a2, Por, Rabac1, Ehd4, Pcolce2, Tnks2, Fkbp9, Hpgd, Plagl1, Rpl38, Cdh5, Myl7, Ctla2a, Clstn1, Tef, Adrb2, Dusp1, Smad6, Ptma, Cldn18, Sqstm1,
Ager, Cyb5a, Fam174b, Ocln, Tmem50b, Sptan1, Cyp2e1, Tsc22d3, Pdpn, Rps27rt, Rgcc, Cbr2, Eng, Ogn, Aldh1a1, Nckap1, Ces1d, Fermt2, Cyp2a5, Sod1, Pltp, Rpl26, Myh14, Ucp1, Scgb3a2,
Pdlim2, Cyp2s1, Hspa1b, Per1, Snap47, Nedd4, Lyz2, Gstp1, Rpl39, Clic3, Errfi1, Hspb1, Btg2, Clec14a, Sftpc, Upk3b, Tmsb4x, Laptm4a, Limch1, Scgb1a1, Neat1, Hspa1a, Gsta1, Ctdsp1, Tpm4,
F11r, Npnt, Rhob, Mapk3, Snrk, Tmem100, Hpcal1, Ghitm, Apoe, Fgfr2, Nr1d1, Eef2, Ptgr1, Cyp2b10, Cav2, Jund, Ypel3, Cfd, Cebpa, Spry1, Id1, Ddit4, Ppp2r1a, Foxf1, Esam,
Prdx6, Tmbim6, Acaa2, Txnip, Abcg1, Tppp3, Lrrc8a, Rpl31-ps12, Dcxr, Nr1d2, Fbln5, Slc34a2, Acadm, Chka, Coxfa4, S1pr1, Aqp5, Pakap, Jun, Krt7, Dpt, Rps14, Pgrmc1, Anxa3, Cd36,
Clptm1, Vegfa, Ltbp4, Adipor2, Dnaja1, Aqp1, Plk2, Gm5805, Ptms, Lims2, Dennd5a, Bsg, Dusp6, Igh-VJ558, Tek, Wasf2, Fasn, Fxyd1, Ptprb, Itga8, Cst3, Capns1, Pmp22, Dbp, Ctsd,
Dnajc8, Acta1, Akap12, Calm4, Inpp5j, Hsd11b1, Plin2, Epas1, Fth1, Ptprf, Nupr1, Tjp1, Gstm2, Tcl1b3, Hbb-b1, Aplp2, Cyp2f2, Rpl6, Thbd, Cav1, Ets2, Rac1, Vcl, Eps8l2, Rsrp1,
Myl12b, Methig1, Itm2b, Ccn2, Pkd2, Pon1, Selenbp1, Bicc1, Lpcat1, Egfl7, Col4a3, Gm4076, Gng11, Clk1, Cpne1, Ca3, Dynlrb1, Elovl5, Inmt, Alas1, Ankrd13a, Krt80, Ppl, Saraf, Naxe,
Nrarp, Cyb5r3, Hopx, Mxra8, Ephx1, Fau, Cat, Rere, Rcsd1, Tspan9, H2-L, Efnb2, MARC2, Mat2b, B230219D22Rik, Rab12, Tns2, Nsfl1c, Aox1, Paqr7, Gm11702, GM19974, Higd1c, Gstm1, Timp3,
Apln, Ramp2, Ugt1a10, Krt18, Rps5, Adamts10, Cdo1, H2-D1, Vamp8, Mid1ip1, Hp, Timp2, Lyz1, Hsd17b11, Morf4l1-ps1, Dnajb1, Adh1, Scd2, Fmo2, Cyp4b1, Cox7a2l, Asah1, Tmbim1, Myo1b, Jup,
Card10, Prelp, Krt19, Abca8a, Tns1, Ubb-ps, Ero1a, Sox18, Rpl10, Slc3a2, Gabarapl1, Esd, Kdr, Cldn3, Arhgef12, Ccl21a, Tspan7, Tsc22d1, Cavin2, Rnase4, Mknk2, Elovl1, Fgf1, Cggbp1, Fhl1,
Eef1a1, Scel, BC028528, Igfbp6

Study: GSE3184
